Organism: Homo sapiens
Source: CM4AI KOLF21J CRISPRi Gene Perturbation Atlas, Harmonizome

Up-regulated genes (243):
ABRA, ACOT1, ACOX2, ACRBP, ANXA2R, APOBEC4, ARAF, ARHGAP36, ARR3, ATP12A, ATP1A1, ATXN7L2, BDKRB2, BEAN1, BHLHE40, BMX, BTBD8, C10orf90, C13orf42, C1QL4, C20orf204, C5AR1, C5orf58, CA1, CATSPERT,
CBLIF, CBX3, CCDC7, CCDC88B, CCNP, CCR10, CD248, CD69, CD79B, CHD5, CHIT1, CHRNG, CIST1, CLCNKB, CNPPD1, COX7A1, CP, CPM, CTCF, CYP2C8, DCX, DENND6B, DIPK1C, DNAJA1, DNAJB7,
DQX1, DUSP9, E2F3, EEF1D, EFCAB11, EGFL8, EGR3, ELOF1, EMILIN1, ENTPD8, EPO, EVL, EXO1, FAM3D, FBXO39, FCGR2A, FGF16, FGF8, FGR, FMO2, FPR2, GALNT14, GALNTL5, GCOM1, GGT5,
GJA4, GJB3, GLOD5, GLYAT, GMNC, GNA15, GPA33, GPR146, GPR75, GPRC5D, GRAP2, H2BW1, H4C15, HLA-DRB1, HSD11B1, ICE1, IFIT1B, IRX1, ITPRID1, JAML, JPH1, JSRP1, KCNA2, KEAP1, KIAA1755,
KIF13B, KIRREL3, KLB, KLF2, KLHL31, KLK15, KLLN, L3MBTL1, LANCL3, LCN9, LCT, LDHC, LGALS9, LIG4, LIM2, MFAP5, MGAT4D, MIEF1, MS4A12, MSX2, NBPF20, NCKAP1L, NKAIN1, NOSTRIN, NOTCH4,
NPIPA6, NPIPB7, NPRL3, NSUN5, NUTM2B, NXPE2, OASL, ODAD1, OPRK1, OPTC, OR10AG1, OR2AG2, OR4D9, OR8A1, OSTC, OXER1, PARN, PCDH12, PCDHA7, PDIA6, PF4, PFN4, PLA2G4E, PLEKHF1, PLGLB2,
PMP2, POLR2F, POMZP3, PPP1R7, PRH2, PSKH2, PTPN20, PTPRH, PXDC1, RAB11A, RAB19, RAB22A, REM2, RGR, RGS4, RPL10, RPL7L1, RPSA, RSAD2, RSPH4A, RUNX3, S100A14, SACK1A, SAMD7, SBSN,
SCNN1D, SDAD1, SDSL, SERF1A, SERPINB8, SFRP4, SH3TC2, SIM2, SLC22A14, SLC22A9, SLC25A45, SLC38A8, SLC43A3, SLC46A2, SLITRK1, SLITRK5, SMYD1, SOWAHA, SPAG6, SPATA6, SPTBN5, SYCP3, TAF7L, TDRD10, TENT5C,
TF, THSD8, TM4SF1, TMEM179, TMEM212, TMEM270, TMEM272, TMEM50A, TMEM88, TMEM97, TMPRSS13, TNFSF10, TNS4, TRAF3IP2, TRAM1L1, TRIM55, TRPA1, TSKS, UBE2L5, UBE2L6, UBE2Q2, UBTF, ULBP3, USP26, VEGFD,
WDR5B, WDR87, WDR97, WFDC9, WNT16, ZAN, ZBTB16, ZBTB37, ZC3H12D, ZC3H6, ZEB2, ZFYVE1, ZNF365, ZNF491, ZNF575, ZNF695, ZNF750, ZNF98

Silenced gene: COQ10B
